# O-Glcnacylation Fosters Megakaryopoiesis Thrombopoiesis GSE150880 1

Organism: Homo sapiens
Source: Enrichr library RNAseq Automatic GEO Signatures Human
Set type: genes differentially expressed between conditions of a GEO RNA-seq study

Up-regulated or higher (250):
SERPINH1, COL14A1, MUC15, ZC3H3, MAGEC2, NBPF6, GRID1, CLCA1, PDAP1, CBX1, SCML1, TFPI2, BMX, RASL10B, NXF3, GALNT5, IFI27, MAGED1, FAM171B, FSTL5, TRIM6, HMCN1, ALDOC, PRR9, FAM89A,
CH507-42P11.8, SCN4A, TOP1MT, PSMF1, SGCZ, RASA3, AFDN, MAGEA1, TRDN, H2BC12, DUSP6, SLC25A6, FOS, SMIM11, PTHLH, ADGRG6, DHRSX, XAGE1B, SLC4A1, TUBB1, LGMN, FGFR3, NLRP5, GTPBP6, ARRDC3,
FBN1, ACTC1, SLC16A9, RCSD1, PPP2R3B, CA2, KDM5D, NBPF4, NBR1, CDCA7L, ID2, P4HA2, CPA3, ASMTL, FAM178B, CALB1, EDARADD, SERPINI1, TSPY4, USP9Y, CADPS2, TXLNGY, GSTP1, NDN, ARLN,
AMZ2, TPSG1, BEX2, PDE9A, PCSK1N, TPSAB1, NDRG1, SCML2, MT2A, NPC1L1, LGALS3BP, ADGRG7, FPR3, TMPRSS15, ZC3H15, TSPY8, CD68, VWA5A, GPR27, PKLR, BCL2L13, DCAF4L2, CT45A10, OAS1, RP11-577H5.5,
CETP, XAGE1A, UTY, TMEM233, ZNF558, CHST8, ENHO, DUSP1, IFI44L, DYNLL2, ZNF229, ACOT13, GRINA, AKAP17A, AC084219.2, PFN2, GZMA, MARCKS, AC145212.2, TNS4, PROCR, GABARAPL1, MCAM, MKRN9P, MS4A6A,
SNN, GDF15, ABCA8, MT1G, SELENBP1, APOE, ESRRB, TCAF1, PLXND1, IRS2, HMOX1, RPL38, CLVS2, PTPRK, ZSCAN18, TPTE, KRT18, MACC1, CD99, KDR, ZNF334, MAGEC1, ISG15, PECAM1, HPGD,
STAB1, VCX, SLC25A24P1, LRP11, SAGE1, COL4A5, C8orf33, OCIAD2, MRPL13, MT1X, H2BC5, MYO16, SLC25A24, ZFY, BTG1, RNF182, GBP2, NME2, FOSB, EGLN3, ZG16B, ZSWIM2, NDUFAF3, GAGE2A, NOTCH3,
ITGAV, KRT10, HBE1, APOC1, SGK1, ZNF595, ATP9A, EDNRB, ZFP36L2, TSPY3, TMEM256, MRAP2, SPTBN2, TOB1, ZFHX3, BAIAP3, LY6E, C5AR2, AC006116.27, ABLIM1, FNBP1L, VCY1B, BRSK2, TUSC3, UBE2H,
DDX3Y, RP3-461F17.3, JUN, HBBP1, BCAR1, NR4A1, HERC6, PTPRJ, CDH7, UCP2, GNPDA1, IGF2BP3, RPS4Y1, VCY, IL33R, HTR2C, IFI6, MS4A4A, SACK1A, BEX1, MED30, SLC6A8, MBOAT7, GABRG3, EPHB4,
BTBD8, ZNF492, STC1, IFIH1, SMAP1, NFATC1, CXCR2P1, RNASET2, PRKY, FAM174B, CA8, TEKT4P2, TPSB2, CDC42EP4, TRIP6, ZBED1, TRHDE, UTRN, PTPRH, NR2F2, PRKAR1B, LDOC1, CTD-3074O7.11, NELL2, TSPY9

Down-regulated or lower (250):
ABCA2, ABCB6, AC074141.1, ACAP1, ACER3, ACSL5, ADAMTS19, ADAMTS3, ADARB1, ADGRE2, ADGRG1, AGAP4, AGAP9, ANKRD49, ANXA13, ARGLU1, ARHGEF17, ARMH1, ATP13A4, ATP7B, ATP8A1, BCRP3, BHLHE40, BMS1P12, C21orf58,
C9orf72, CACNA2D1, CAPRIN2, CCAR1, CCDC150, CCNA1, CCNB1IP1, CCNL2, CD109, CD34, CD38, CD4, CD58, CDC27, CDC42EP1, CDH2, CEACAM19, CEBPA, CERCAM, CIMAP3, CLK4, CNTRL, COMTD1, CORO6, CPT1B,
CPXM1, CROCC, CSF2RB, CTD-2550O8.5, CTD-3105H18.4, CTD-3138B18.4, CTD-3233P19.8, CTTNBP2, CYP4F22, DEGS2, DERL3, DIRC3, DLC1, DNMT3B, DOP1B, DPP4, DYNLT5, ENTREP2, EPB41L3, EPHB1, ERAP2, ETV4, F2R, FAM171A1, FAM20C,
FAM229A, FAM86B3P, FASTKD1, FAT4, FCER1A, FZD3, FZD6, FZD7, GABBR1, GABRE, GAD1, GCSAML, GJA4, GLDC, GOLGA8G, GOLGA8N, GRIN2D, GTF2H2B, GTF3C3, HSD3B7, HSH2D, IGFBP4, IL7, INPP5B, INTS6L,
IQGAP2, IRAK3, ISYNA1, ITGAL, ITGB7, ITIH2, IZUMO1, JAG2, JAK3, KEL, KIF20B, KIN, KLF12, LAT2, LDLR, LEF1, LONRF2, LOXL3, LRP8, LTBP4, LTK, LY6G5C, MACO1, MAPK8, MARS2,
MC1R, METTL3, MGAT4C, MLLT10, MMP14, MMS19, MRPS18AP1, MS4A3, MTRF1, MYLK4, MYSM1, NAA16, NECTIN2, NLGN2, NPPA, NR2F1, NTN1, NUDT13, OGA, OGT, PDE10A, PDE1B, PDLIM2, PIEZO2, PITRM1,
PLEKHG1, PLEKHG3, PLOD2, PLTP, PLXDC2, POC5, PODXL, POU4F1, PPAN-P2RY11, PRAME, PRG2, PRKCQ, PROSER2, PRSS23, PTPN13, PTPN22, RAB44, RABGGTB, RASIP1, RBM17, RP11-313J2.1, RP11-468E2.1, RSRP1, SAXO6, SCARF1,
SCN9A, SEC14L2, SEC31B, SEC61A2, SELP, SEMA4D, SF3B1, SHE, SIGLEC12, SIGLEC6, SLA, SLC10A4, SLC25A30, SLC27A3, SLC2A6, SLC30A2, SLC44A2, SLC4A11, SLC68A1, SLC6A2, SLC6A9, SLC9A7, SMAD6, SMG1P4, SMIM11B,
SMIM12, SNAPC3, SPATA6L, SPTA1, SREK1, SRPK3, SRSF10, STARD4, STK17B, SUSD2, SYCP2, TAFA2, TBC1D32, TEX15, TFEC, TMC8, TMEM163, TMEM265, TNFRSF14, TNFRSF25, TNFSF10, TRERF1, TRIM7, TRIM74, TSPAN14,
TUBA8, TUBB2B, TVP23C-CDRT4, TXK, UBE2FP1, UBR3, UNC80, VSIR, VWDE, WEE2, WNT11, WNT5A, YBX2, ZDHHC2, ZDHHC21, ZDHHC6, ZNF141, ZNF169, ZNF175, ZNF502, ZNF516, ZNF738, ZNF827, ZNF93, ZWINT

Study: GSE150880
